Organism: Homo sapiens
Source: Enrichr library LINCS L1000 Chem Pert
Set type: genes differentially expressed after treatment with a drug or compound
Resource: https://clue.io/

Up-regulated or higher (50):
ADAM10, ASRGL1, ASS1, ATP9A, AUH, BCL6, BDH1, C1orf115, CBS, CDH1, CHMP6, COL18A1, CP, CTBP2, DEPTOR, DIPK1A, EFS, EPCAM, ERBB2, ERBB3, FGG, FOXO4, HDAC6, HNRNPD, IFITM1,
KAZN, KCNS3, LTF, MMP7, MYH10, NKTR, OBSL1, OPN3, OXTR, PAN2, PDCD4, PLPP2, PNMA8A, PYGL, RAB40B, SERPINB9, SLC11A2, SLC2A10, SORL1, SOX10, SPINT2, TLE2, TWF2, UGT2B28, YPEL5

Down-regulated or lower (59):
- FABP5 (fatty acid binding protein 5)
- SPRR1A (small proline rich protein 1A)
- FOSL1 (FOS like 1, AP-1 transcription factor subunit)
- EZR (ezrin)
- RAB20 (RAB20, member RAS oncogene family)
- SCG2 (secretogranin II)
- PRKCH (protein kinase C eta)
- STK17A (serine/threonine kinase 17a)
- ALDOA (aldolase, fructose-bisphosphate A)
- KLK10 (kallikrein related peptidase 10)
- TAGLN2 (transgelin 2)
- PGK1 (phosphoglycerate kinase 1)
- NME1 (NME/NM23 nucleoside diphosphate kinase 1)
- LPL (lipoprotein lipase)
- RTN1 (reticulon 1)
- JAG1 (jagged canonical Notch ligand 1)
- ANXA2 (annexin A2)
- LMO4 (LIM domain only 4)
- SERPINE2 (serpin family E member 2)
- SPRR1B (small proline rich protein 1B)
- PTGDS (prostaglandin D2 synthase)
- MAGEA1 (MAGE family member A1)
- S100A10 (S100 calcium binding protein A10)
- TUBB3 (tubulin beta 3 class III)
- PHLDA1 (pleckstrin homology like domain family A member 1)
- CCND2 (cyclin D2)
- CTSC (cathepsin C)
- CALB1 (calbindin 1)
- C1orf116 (chromosome 1 open reading frame 116)
- GABPB1 (GA binding protein transcription factor subunit beta 1)
- HOPX (HOP homeobox)
- RHOC (ras homolog family member C)
- MYCBP (MYC binding protein)
- DDIT4 (DNA damage inducible transcript 4)
- ODC1 (ornithine decarboxylase 1)
- NAT1 (N-acetyltransferase 1)
- TUBB2A (tubulin beta 2A class IIa)
- TLK2 (tousled like kinase 2)
- MAGEA6 (MAGE family member A6)
- EIF1AX (eukaryotic translation initiation factor 1A X-linked)
- MAB21L2 (mab-21 like 2)
- KRT6A (keratin 6A)
- F3 (coagulation factor III, tissue factor)
- MAGEA3 (MAGE family member A3)
- PNP (purine nucleoside phosphorylase)
- S100A2 (S100 calcium binding protein A2)
- TM4SF1 (transmembrane 4 L six family member 1)
- PGC (progastricsin)
- SERPINE1 (serpin family E member 1)
- SFN (stratifin)
- XIST (X inactive specific transcript)
- CLU (clusterin)
- PRDX4 (peroxiredoxin 4)
- MLLT11 (MLLT11 transcription factor 7 cofactor)
- ID1 (inhibitor of DNA binding 1)
- CSTA (cystatin A)
- EREG (epiregulin)
- ADIRF (adipogenesis regulatory factor)
- LRRC59 (leucine rich repeat containing 59)

Set: LJP006 HEPG2 24H-GSK-1059615-3.33
